Gene list: PRM2
Species: Homo sapiens
Database: Harmonizome dataset CM4AI KOLF21J CRISPRi Gene Perturbation Atlas
Set type: gene perturbation
Association: gene-gene perturbation associations by differential expression of gene A following perturbation of gene B
Measurement: gene expression by RNA-seq

Increased expression (209):
FAM43B, THTPA, ST6GALNAC1, BPIFC, ABCC9, AMN, PIK3C2G, FGR, HPX, PPP1R14C, NGEF, NLRC3, MAMLD1, FAM151A, ANKRD62, PIRT, CPO, OAS3, PRAM1, ENAM, NCF1, DGAT2L6, AKR7L, NDST4, MGAM2,
HEATR9, RXFP2, MS4A4E, SLC6A5, SLC5A8, USP29, CDH5, PCDHGB3, CCDC83, LCN15, OR5V1, ADH7, PRDM12, CAPS, CPLX4, CPLX3, NR4A3, LRRC10B, C1orf146, GUCY2D, TNFSF15, SLC39A12, PDZD9, ASB12, ASPA,
GYPB, GPR26, GCKR, POSTN, LHX1, ENPP6, SPMAP1, PTH1R, ZAR1, PNLIPRP1, VN1R1, ACER1, DUSP8, STMN4, C16orf96, CFAP157, CBY2, CIMIP2C, LIPT2-AS1, ZNF593OS, INSYN1, H3C14, AKAIN1, TMEM225B, MEIOSIN,
ABCC11, NEURL3, RPL21, TLR4, SCRT2, UROC1, AXDND1, EIF2S3B, DDX43, PRB1, HBA2, C1QL2, CREB3L3, NHLH1, NDP, DYNAP, WNT9B, TAS1R1, LRRC3C, TACR2, GSC, TMPRSS11F, GOLGA8K, LCN1, RTBDN,
CDHR5, EDN2, RGS11, MR1, ART4, GAGE10, FNDC9, GABRD, SMYD1, BOLL, TMIGD2, ALOX5AP, STMND1, ADGRF5, RNASE11, LAIR1, PSKH2, ZPBP, GJB6, PLA2G2C, MYH7B, CD27, BCL2L10, IDI1, CTSF,
ACSBG2, AICDA, SPEF1, CTXN2, HLA-DQA1, SAMD7, CHRNA2, SMR3B, FUT3, MMP1, SNTN, WFDC13, NLRP7, RTN4RL1, ADGRG4, SPDYE2B, MSLN, MSANTD1, NELL1, TMPRSS12, CLCNKA, RBP4, CACNA2D4, CD8A, RERGL,
DUT, ASAH2, METTL21C, DHRS9, KCNK15, RHOJ, ZNF648, IGSF10, IGF2BP1, THRA, SCML2, TSKS, RAB5IF, RHOG, GDAP2, CD247, MTA2, CIMAP1D, S100A2, NR1D1, LRRC36, ERCC2, JRK, TSLIG3B, HSDL1,
ZFAND2A, SIRT2, BLVRB, RABL3, CHM, ZCWPW2, BCAS4, HIP1R, THG1L, TICRR, SNIP1, TRPC5, UBE2A, CCNE1, PHF23, TMEM150A, DHRS1, WWC3, COX6C, NFE2L3, ACSL4, SEPTIN2, NOP16, TXNDC11, SLC25A11,
MIS18A, FHIP1B, RBM12, ZNHIT1, ZSCAN10, EML1, LINC02762, TPT1, CCDC30

Decreased expression (101):
ALG1L2, MROH6, NUDT14, RAB3IL1, FLT3, SOX21, DDX60L, FAHD2A, SUMO4, ADA2, CLDN23, CA10, TLR2, MOGAT3, SLITRK3, SLC22A1, AVP, OVCH2, TMEM45B, NAT16, CARD9, PTGER2, SLC9C2, CACNA1G, SCIMP,
GJD3, SIX1, FGF22, DNAJC5G, MTMR11, PCDHB4, BMP8A, TNFSF13, LINC02798, NPFFR1, BPNT1, MBOAT4, CDK20, EBF3, IGSF6, RAD21L1, PNMA8C, IL21R, OLFML1, C14orf119, NGB, LIF, IFIH1, SCT, PCDHGA7,
MUC16, CRAT, OPLAH, RFX4, PLPP1, NHLH2, DNAJC27, ZNF365, PLSCR3, ELOVL4, DNAJC24, MSR1, RBM46, G0S2, STAB2, RNF128, QRICH1, RBM47, SLC7A1, UBTF, TRAPPC4, SCN8A, TENT4A, NIBAN2, TOR1AIP1,
MOSPD2, PUS3, LEO1, PEX5, PIN1, RPS27L, SOD2, USP36, PPP1R36, CFAP57, CCDC88C, INTU, PLXDC2, PCNX4, TSPAN7, OLFM1, PDSS2, VPS8, EHMT2, AKR1C1, AR, FAM47E, TUBGCP5, SNAPC4, PTPRU,
PLEKHH1
